# VAC14

Organism: Homo sapiens
Source: CM4AI KOLF21J CRISPRi Gene Perturbation Atlas, Harmonizome

Up-regulated genes (207):
A1CF, ABCA8, ABHD15, ACTL10, AGAP9, AGR3, AMHR2, AZGP1, BHLHA9, BRI3, BRICD5, C18orf63, CA6, CABP4, CCDC13, CCL5, CCN6, CD22, CD300LF, CD47, CDC73, CDH19, CFAP276, CHRDL2, CHRNB3,
CHST5, CIDEC, CIMIP2B, CNTN6, COX7B2, COXFA4L2, CPN2, CPNE5, CRYBA1, CST11, CTF1, CTSW, DAO, DEFA5, DEPP1, DGKH, DMRTB1, DPF3, DRC12, DRC5, DUXB, EDN3, EFCAB14, ENTPD8, EOMES,
ERMN, ESYT2, FABP9, FAM209B, FAM228A, FMR1NB, FRK, FTL, FUT6, GALP, GARIN5A, GCK, GCM1, GEN1, GFAP, GIMAP4, GMCL2, GMPR, GON7, GPR150, GPR83, GRAP, GRXCR2, GSTT2, GTF2IRD2B,
GZF1, H2AC7, H2AP, HAS1, HK3, HOPX, IFITM10, IFNL1, IHH, ISL2, ITPKA, KCNE2, KDM3A, KIAA0825, KLK15, KRT86, L3MBTL4, LAPTM5, LCN12, LCT, LCTL, LGALS14, LGSN, LOC124909439, LOC128125816,
LRCOL1, LRRC15, LRRC24, LRRC38, LRRC63, LRTM3, LTB4R, LVRN, LYZL4, MARCHF3, MEIG1, MIF, MLANA, MORC1, MYEOV, MYO1A, MYOM2, MYOM3, NDUFS3, NLRP1, NOP2, NOTCH2NLR, NR5A1, NRROS, NT5C1A,
NUPR1, OLIG1, OR11G2, OR1R1, OR2A1, OTOF, PCDHGB3, PDF, PDXDC1, PDZD9, PHF20L1, PIK3C2A, PLD5, PLSCR4, PLXDC2, PMCH, PNLIPRP1, PSD2, PSMA8, PSMD9, PSORS1C1, PXT1, RD3, REC114, REN,
RGS8, RHOJ, ROPN1, RPAP1, RPL19, RTP3, SAG, SCAND3, SCARB1, SCGB1A1, SCN10A, SFTA2, SGCA, SHFL, SHISA3, SIM2, SLC10A6, SLC25A41, SLC2A5, SLC35D3, SLC45A2, SMAD2, SPATA25, SPCS2, SPINK14,
SRMS, STARD4, STX11, SYNDIG1L, TAS2R5, TCHH, TESPA1, TGM1, TMEM204, TMEM233, TMEM86B, TNFRSF6B, TNFSF15, TNFSF8, TOGARAM1, TPRX1, TRAF3IP3, TSHZ1, TTYH3, USH2A, VWA5B2, VWA8, YPEL4, ZBED6, ZNF239,
ZNF441, ZNF45, ZNF593OS, ZNF705A, ZNF705D, ZNF804A, ZPBP
